7d CBP
Rattus norvegicus, Enrichr library TG GATES 2020

Set type: genes differentially expressed in rat or human cells and tissues after a compound
Resource: https://toxico.nibiohn.go.jp/english/

Genes (180):
Lbp, Cdk14, Atxn1l, S100a9, INF2Q, Lyst, Ptprm, Cdc20, Meox2, Pkp2, Cstpp1, Per2, Lpin1, Mgll, Echdc1, Il6st, Ipo11, Vsig10, Clic2, Abi3bp, Inmt, Ubd, Net1, Rcan1, Crem,
Hbb-b1, Slc46a1, Synpo, Ifnar1, Lrp3, Herpud1, Ripk4, Eml4, Pde4b, Bpgm, Abracl, Slc16a6, Mfsd2a, Cyp4v3, Paqr9, Rasgef1b, Ankrd13c, Slc27a5, Zfp354a, Ip6k2, Ccnb1, Dcph1, Ca2, Foxo3, Cgn,
Nr3c1, Rsad2, Med13, Alas2, Sh3bp5, Tle1, Ppif, P2ry1, Ptprf, Klf9, Kif20a, Cmpk2, Proser2, Gorab, Hyls1, Aak1, Spp1, Mme, Mafb, Mid1ip1, Tiparp, Igfbp2, Rnf6, Cdca2, Gstt3,
Rapgef5, Sdc1, Fkbp5, Zfp933, Irak1bp1, Gpsm2, Epha3, Stbd1, Aurka, S1pr2, Wdr95, Csrp1, Mrps18c, Zfp955a, Adipor2, Mical2, Slc4a1, Aldh1a1, Psmb9, Cdkn3, Klf15, Mcpt1, Stk4, Crybg2, Pttg1,
Snx27, Adora2b, Pdlim2, Klf13, Tceal1, Mir1199, Coro6, Ssx2ip, L1cam, Appl1, Ablim3, Abca8, Extl1, Stac3, Atrx, Myo5b, Elf1, LOC102548267, Cdc42ep4, Zbtb4, Ccnl2, Glyatl2, Slc2a5, Inhbe, Chd7,
Tom1l2, Hacl1, Slc25a25, Brwd3, Ppp1r10, ALDR5, Retsat, Rin2, Ccnb2, R3hdm2, Skil, Ctdspl2, Tbc1d31, Ccng1, Adam3, Wfdc21, Cpt1a, Pim3, Icam1, Phlda3, Aspm, Rrs1, Pla2g12a, Cavin2, Rgs16,
Tsc22d1, Enc1, Clec2d2l2, Pfkfb1, Cds1, Il6r, Arhgef26, Sec63, Dixdc1, Zeb2, Herc3, Nrip1, Dusp1, Rtp3, Nedd9, Pabpn1, Bcl2l11, Jun, Irf2bp2, Id2, Itgb3bp, Arrdc3, P2ry2, Cyp2j4, Cdc25b,
Simc1, Fhit, Ppil4, Grem2, Mpzl2
